Organism: Homo sapiens
Source: Enrichr library LINCS L1000 Chem Pert
Set type: genes differentially expressed after treatment with a drug or compound
Resource: https://clue.io/

Up-regulated or higher (34):
AASS ADH5 ALDH9A1 ALDOA AQP1 C12orf43 CDC45 CLEC1B COLGALT2 CREB1 DECR2 FBXO11 GNPAT IGF1R IGHM IL6ST L1CAM LAMB4 LHX1 LSM14A NOTCH1 NPEPL1 OPRM1 PKLR PPP1R14B
PTK2B REEP4 RPA1 RREB1 SLC26A1 SOX11 TMT1A WNT7A WSB2

Down-regulated or lower (23):
AAGAB, ACSBG1, ARHGAP33, BCAT1, BMP15, CACNA1I, CACNB1, CDC14B, CELSR3, CFLAR, CHAT, CHD7, CHD8, CLDN7, DDR2, DNAAF2, DNAJC6, DOCK6, ENPP1, FANCI, KIF14, SUB1, TMEM230

Gene set: CPC001 PC3 6H-ntncb hydrochloride-10.0
